Gene set: CRCGN015_MCF10A.WT.HP_24H:N04
Species: Homo sapiens
Database: Harmonizome dataset Carcinogenome Chemical Perturbation Carcinogenicity Signatures
Description: naphthalene 99.3 um perturbation at 24 h in MCF10A.WT.HP (Carcinogenome)
Set type: small molecule perturbation
Association: gene-small molecule perturbation associations by differential expression of gene following small molecule perturbation
Measurement: gene expression by L1000 assay

Increased expression (15):
HMOX1, WIF1, ABCB6, RSF1, AGR2, HBA1, NFKBIE, CLNS1A, EMSY, CCDC91, PKN1, KCTD14, ZNF165, WAPL, WDHD1

Decreased expression (10):
- IARS2 (isoleucyl-tRNA synthetase 2, mitochondrial)
- NPDC1 (neural proliferation, differentiation and control 1)
- RPIA (ribose 5-phosphate isomerase A)
- FASTKD5 (FASTK mitochondrial RNA regulator 5)
- CD81 (CD81 molecule)
- NT5DC2 (5'-nucleotidase domain containing 2)
- PCCB (propionyl-CoA carboxylase subunit beta)
- PRPF4 (pre-mRNA splicing tri-snRNP complex factor PRPF4)
- WDR26 (WD repeat domain 26)
- VAT1 (vesicle amine transport 1)
